Set: trichostatin A-4302
Species: Homo sapiens
Database: Harmonizome dataset CMAP Signatures of Differentially Expressed Genes for Small Molecules
Set type: small molecule perturbation
Association: gene-small molecule associations by differential expression of gene following small molecule perturbation
Measurement: gene expression by microarray

Increased expression (100):
ABAT, ABCG1, ADGRB2, AGTR1, AQP3, ARG2, ASMTL, BAIAP2, BIRC3, BMAL1, BMP4, BTF3P11, CCN2, CD47, CDC42EP3, CDKN1A, CLCN6, CLDN8, CLTCL1, COBL, CORO1A, CREB3L1, CRISPLD2, CRY2, CRYBG2,
CTH, CXCR4, CYFIP2, DENND3, DOK4, DUSP1, ELOVL4, F3, FABP4, FLJ22184, GFPT2, GIT1, GLRX, GLS, GMPR, GNRH1, GPRC5B, HOXA1, IL1RAP, IRF6, KCNJ2, KIF13B, KIF5C, LMCD1, LSS,
LTB4R, LUM, MAP1A, MAP2, MAPRE2, MARK4, MERTK, MMP15, MRNIP, NOL4, PBX2, PCDH7, PDE3B, PDE4DIP, PELI2, PLPPR4, PPL, PRKAR2B, PRPH, PSMB9, RAI2, RGCC, RGL1, RGS4, RPS6KA2,
SERPINI1, SGCD, SH3GL3, SLC17A7, SLC66A2, SORBS1, SOSTDC1, ST3GAL5, STAT4, STC1, SYT1, SYT11, TAOK3, TBC1D16, TJP3, TNFSF9, TRAFD1, TRIM36, TRIM62, TRIM9, TTC21B, TUBB2B, TUFT1, WHRN, ZFP36

Decreased expression (100):
- ANKRD36B (ankyrin repeat domain 36B)
- FJX1 (four-jointed box kinase 1)
- HAS2 (hyaluronan synthase 2)
- FNDC3B (fibronectin type III domain containing 3B)
- STT3A (STT3 oligosaccharyltransferase complex catalytic subunit A)
- COA7 (cytochrome c oxidase assembly factor 7)
- ZNF669 (zinc finger protein 669)
- PSMC3 (proteasome 26S subunit, ATPase 3)
- MPDU1 (mannose-P-dolichol utilization defect 1)
- TOMM22 (translocase of outer mitochondrial membrane 22)
- RBBP5 (RB binding protein 5, histone lysine methyltransferase complex subunit)
- DCBLD2 (discoidin, CUB and LCCL domain containing 2)
- ZNF148 (zinc finger protein 148)
- MTPAP (mitochondrial poly(A) polymerase)
- ZNF562 (zinc finger protein 562)
- ARSJ (arylsulfatase family member J)
- ZNF770 (zinc finger protein 770)
- ZNF124 (zinc finger protein 124)
- SPOP (speckle type BTB/POZ protein)
- GABPB1 (GA binding protein transcription factor subunit beta 1)
- NR1D2 (nuclear receptor subfamily 1 group D member 2)
- PTK6 (protein tyrosine kinase 6)
- CERT1 (ceramide transporter 1)
- PLEKHA2 (pleckstrin homology domain containing A2)
- TNFRSF12A (TNF receptor superfamily member 12A)
- NAA15 (N-alpha-acetyltransferase 15, NatA auxiliary subunit)
- NR2C2 (nuclear receptor subfamily 2 group C member 2)
- PSAT1 (phosphoserine aminotransferase 1)
- GBX2 (gastrulation brain homeobox 2)
- SNRNP40 (small nuclear ribonucleoprotein U5 subunit 40)
- GATC (glutamyl-tRNA amidotransferase subunit C)
- MIS18BP1 (MIS18 binding protein 1)
- MSL1 (MSL complex subunit 1)
- GUCY1A1 (guanylate cyclase 1 soluble subunit alpha 1)
- DEPDC1 (DEP domain containing 1)
- EIF2S3 (eukaryotic translation initiation factor 2 subunit gamma)
- GTF2H3 (general transcription factor IIH subunit 3)
- PRR3 (proline rich 3)
- RSRC1 (arginine and serine rich coiled-coil 1)
- RIN2 (Ras and Rab interactor 2)
- DENND5B (DENN domain containing 5B)
- KLHL27 (kelch like family member 27)
- ADNP (activity dependent neuroprotector homeobox)
- KIRREL1 (kirre like nephrin family adhesion molecule 1)
- RBM4B (RNA binding motif protein 4B)
- CCDC88A (coiled-coil and HOOK domain protein 88A)
- GABPA (GA binding protein transcription factor subunit alpha)
- UBE2M (ubiquitin conjugating enzyme E2 M)
- KEAP1 (kelch like ECH associated protein 1)
- RASSF8 (Ras association domain family member 8)
- RNF146 (ring finger protein 146)
- TRIM16 (tripartite motif containing 16)
- CCNT1 (cyclin T1)
- MRTO4 (MRT4 homolog, ribosome maturation factor)
- SETD1B (SET domain containing 1B, histone lysine methyltransferase)
- ELAVL2 (ELAV like RNA binding protein 2)
- INHBB (inhibin subunit beta B)
- ZNF652 (zinc finger protein 652)
- ZNF91 (zinc finger protein 91)
- FZD8 (frizzled class receptor 8)
- KMT5B (lysine methyltransferase 5B)
- SCYL2 (SCY1 like pseudokinase 2)
- DCTN4 (dynactin subunit 4)
- GINS4 (GINS complex subunit 4)
- KCTD15 (potassium channel tetramerization domain containing 15)
- VEGFC (vascular endothelial growth factor C)
- LMNB1 (lamin B1)
- HMGA2 (high mobility group AT-hook 2)
- NIP7 (nucleolar pre-rRNA processing protein NIP7)
- DNAJC17 (DnaJ heat shock protein family (Hsp40) member C17)
- SUZ12P1 (SUZ12 pseudogene 1)
- SPIN1 (spindlin 1)
- ARHGEF5 (Rho guanine nucleotide exchange factor 5)
- RBM41 (RNA binding motif protein 41)
- BCAS3 (BCAS3 microtubule associated cell migration factor)
- CCDC15 (coiled-coil domain containing 15)
- H1-4 (H1.4 linker histone, cluster member)
- SCRN3 (secernin 3)
- PPP1R9A (protein phosphatase 1 regulatory subunit 9A)
- ABL1 (ABL proto-oncogene 1, non-receptor tyrosine kinase)
- CBR3 (carbonyl reductase 3)
- CUL1 (cullin 1)
- FAM169A (family with sequence similarity 169 member A)
- SMG1 (SMG1 nonsense mediated mRNA decay associated PI3K related kinase)
- PPP2R1A (protein phosphatase 2 scaffold subunit Aalpha)
- BCAR3 (BCAR3 adaptor protein, NSP family member)
- ZWILCH (zwilch kinetochore protein)
- EXOC5 (exocyst complex component 5)
- ZNF532 (zinc finger protein 532)
- H4C3 (H4 clustered histone 3)
- KAT6B (lysine acetyltransferase 6B)
- NHEJ1 (non-homologous end joining factor 1)
- ADAM15 (ADAM metallopeptidase domain 15)
- YIPF5 (Yip1 domain family member 5)
- MEPCE (methylphosphate capping enzyme)
- TBL1XR1 (TBL1X/Y related 1)
- UTP20 (UTP20 small subunit processome component)
- TMEM230 (transmembrane protein 230)
- TGFBRAP1 (transforming growth factor beta receptor associated protein 1)
- ZBTB38 (zinc finger and BTB domain containing 38)
